Organism: Homo sapiens
Source: Harmonizome dataset Tahoe Therapeutics Tahoe 100M Perturbation Atlas
Set type: drug perturbation
Association: gene-drug perturbation associations by differential expression of gene following drug perturbation
Measurement: gene expression by RNA-seq

Increased expression (100):
- LMO7 (LIM domain 7)
- PDLIM5 (PDZ and LIM domain 5)
- TIMP3 (TIMP metallopeptidase inhibitor 3)
- MEF2A (myocyte enhancer factor 2A)
- ALCAM (activated leukocyte cell adhesion molecule)
- MSN (moesin)
- POTEF (POTE ankyrin domain family member F)
- HERC4 (HECT and RLD domain containing E3 ubiquitin protein ligase 4)
- CLIC4 (CLIC family member 4)
- B2M (beta-2-microglobulin)
- LRRFIP1 (LRR binding FLII interacting protein 1)
- RASAL2 (RAS protein activator like 2)
- AKAP13 (A-kinase anchoring protein 13)
- FLNB (filamin B)
- FNDC3B (fibronectin type III domain containing 3B)
- PICALM (phosphatidylinositol binding clathrin assembly protein)
- ITGA6 (integrin subunit alpha 6)
- KCNMA1 (potassium calcium-activated channel subfamily M alpha 1)
- ENO1 (enolase 1)
- RCOR1 (REST corepressor 1)
- PALM2AKAP2 (PALM2 and AKAP2 fusion)
- INTS6 (integrator complex subunit 6)
- UBA6 (ubiquitin like modifier activating enzyme 6)
- RAI14 (retinoic acid induced 14)
- LAMC2 (laminin subunit gamma 2)
- PLS3 (plastin 3)
- NRIP1 (nuclear receptor interacting protein 1)
- LUZP1 (leucine zipper protein 1)
- ATP2B4 (ATPase plasma membrane Ca2+ transporting 4)
- PSD3 (pleckstrin and Sec7 domain containing 3)
- PGK1 (phosphoglycerate kinase 1)
- TSC22D1 (TSC22 domain family member 1)
- TPM3 (tropomyosin 3)
- MCL1 (MCL1 apoptosis regulator, BCL2 family member)
- DIAPH1 (diaphanous related formin 1)
- MINDY2 (MINDY lysine 48 deubiquitinase 2)
- CLU (clusterin)
- JMJD1C (jumonji domain containing 1C)
- BNIP3L (BCL2 interacting protein 3 like)
- MYH9 (myosin heavy chain 9)
- LDHA (lactate dehydrogenase A)
- ADAM10 (ADAM metallopeptidase domain 10)
- SLC35F3 (solute carrier family 35 member F3)
- GBE1 (1,4-alpha-glucan branching enzyme 1)
- KMT2E (lysine methyltransferase 2E (inactive))
- ASAP2 (ArfGAP with SH3 domain, ankyrin repeat and PH domain 2)
- ITCH (itchy E3 ubiquitin protein ligase)
- VCL (vinculin)
- P4HA1 (prolyl 4-hydroxylase subunit alpha 1)
- B4GALT5 (beta-1,4-galactosyltransferase 5)
- RABGEF1 (RAB guanine nucleotide exchange factor 1)
- SLK (STE20 like kinase)
- APLP2 (amyloid beta precursor like protein 2)
- CALB1 (calbindin 1)
- NCOR2 (nuclear receptor corepressor 2)
- PCDH1 (protocadherin 1)
- ZSWIM6 (zinc finger SWIM-type containing 6)
- ASAP1 (ArfGAP with SH3 domain, ankyrin repeat and PH domain 1)
- PLK2 (polo like kinase 2)
- UACA (uveal autoantigen with coiled-coil domains and ankyrin repeats)
- PTP4A2 (protein tyrosine phosphatase 4A2)
- VMP1 (vacuole membrane protein 1)
- TGM2 (transglutaminase 2)
- TTC3 (tetratricopeptide repeat domain 3)
- MTSS1 (MTSS I-BAR domain containing 1)
- LAMC1 (laminin subunit gamma 1)
- FNIP1 (folliculin interacting protein 1)
- PPFIBP1 (PPFIB scaffold protein 1)
- INSIG2 (insulin induced gene 2)
- ZCCHC7 (zinc finger CCHC-type containing 7)
- CEMIP (cell migration inducing hyaluronidase 1)
- AKAP9 (A-kinase anchoring protein 9)
- EXT1 (exostosin glycosyltransferase 1)
- SERTAD2 (SERTA domain containing 2)
- ARIH1 (ariadne RBR E3 ubiquitin protein ligase 1)
- EFNA5 (ephrin A5)
- ADAM17 (ADAM metallopeptidase domain 17)
- KTN1 (kinectin 1)
- RAB10 (RAB10, member RAS oncogene family)
- FUT8 (fucosyltransferase 8)
- TJP1 (tight junction protein 1)
- PTPN1 (protein tyrosine phosphatase non-receptor type 1)
- COPA (coat protein complex I subunit alpha)
- IBTK (inhibitor of Bruton tyrosine kinase)
- PGM3 (phosphoglucomutase 3)
- MBOAT2 (membrane bound glycerophospholipid O-acyltransferase 2)
- TBC1D8 (TBC1 domain family member 8)
- NR3C1 (nuclear receptor subfamily 3 group C member 1)
- HNRNPU (heterogeneous nuclear ribonucleoprotein U)
- PDXDC1 (pyridoxal dependent decarboxylase domain containing 1)
- LNPEP (leucyl and cystinyl aminopeptidase)
- ARRDC3 (arrestin domain containing 3)
- LIMA1 (LIM domain and actin binding 1)
- ITGB1 (integrin subunit beta 1)
- DSCAM (DS cell adhesion molecule)
- HIVEP2 (HIVEP zinc finger 2)
- BZW1 (basic leucine zipper and W2 domains 1)
- CAP1 (cyclase associated actin cytoskeleton regulatory protein 1)
- SMG1 (SMG1 nonsense mediated mRNA decay associated PI3K related kinase)
- KDM6A (lysine demethylase 6A)

Decreased expression (100):
- CD55 (CD55 molecule (Cromer blood group))
- TPT1 (tumor protein, translationally-controlled 1)
- TMSB10 (thymosin beta 10)
- GAPDH (glyceraldehyde-3-phosphate dehydrogenase)
- AOPEP (aminopeptidase O (putative))
- HSPA5 (heat shock protein family A (Hsp70) member 5)
- PLEC (plectin)
- RPLP1 (ribosomal protein lateral stalk subunit P1)
- RPS21 (ribosomal protein S21)
- GNAS (GNAS complex locus)
- H1-0 (H1.0 linker histone)
- LMNA (lamin A/C)
- OSMR (oncostatin M receptor)
- LOC112694756 (uncharaterized LOC112694756)
- FLNA (filamin A)
- RPL11 (ribosomal protein L11)
- NAMPT (nicotinamide phosphoribosyltransferase)
- FOXP1 (forkhead box P1)
- HSD17B2 (hydroxysteroid 17-beta dehydrogenase 2)
- RPS24 (ribosomal protein S24)
- RIN2 (Ras and Rab interactor 2)
- CAVIN1 (caveolae associated protein 1)
- IGF2 (insulin like growth factor 2)
- IL1RAPL1 (interleukin 1 receptor accessory protein like 1)
- MT2A (metallothionein 2A)
- RPL23 (ribosomal protein L23)
- RPL34 (ribosomal protein L34)
- FSCN1 (fascin actin-bundling protein 1)
- CAV1 (caveolin 1)
- ARF1 (ARF GTPase 1)
- ETS2 (ETS proto-oncogene 2, transcription factor)
- RPLP2 (ribosomal protein lateral stalk subunit P2)
- SULF1 (sulfatase 1)
- RRBP1 (ribosome binding protein 1)
- ANKRD10 (ankyrin repeat domain 10)
- YWHAB (tyrosine 3-monooxygenase/tryptophan 5-monooxygenase activation protein beta)
- S100A2 (S100 calcium binding protein A2)
- RICTOR (RPTOR independent companion of MTOR complex 2)
- ZNFX1 (zinc finger NFX1-type containing 1)
- RPL12 (ribosomal protein L12)
- FN1 (fibronectin 1)
- LAMA5 (laminin subunit alpha 5)
- NRCAM (neuronal cell adhesion molecule)
- RACK1 (receptor for activated C kinase 1)
- RPL30 (ribosomal protein L30)
- RBM39 (RNA binding motif protein 39)
- IER3 (immediate early response 3)
- PLAT (plasminogen activator, tissue type)
- TNFRSF10D (TNF receptor superfamily member 10d)
- ARID4B (AT-rich interaction domain 4B)
- RPL27A (ribosomal protein L27a)
- RIGI (RNA sensor RIG-I)
- NDRG1 (N-myc downstream regulated 1)
- ASPH (aspartate beta-hydroxylase)
- OGA (O-GlcNAcase)
- PARP4 (poly(ADP-ribose) polymerase family member 4)
- ANXA2 (annexin A2)
- MECOM (MDS1 and EVI1 complex locus)
- RPLP0 (ribosomal protein lateral stalk subunit P0)
- NRG1 (neuregulin 1)
- RPL37A (ribosomal protein L37a)
- RPL37 (ribosomal protein L37)
- KLF5 (KLF transcription factor 5)
- RPL26 (ribosomal protein L26)
- SMYD3 (SET and MYND domain containing 3)
- S100A4 (S100 calcium binding protein A4)
- DDX17 (DEAD-box helicase 17)
- ITGBL1 (integrin subunit beta like 1)
- RPL36 (ribosomal protein L36)
- SLC25A37 (solute carrier family 25 member 37)
- RPS3 (ribosomal protein S3)
- IFRD1 (interferon related developmental regulator 1)
- RPS8 (ribosomal protein S8)
- S100A10 (S100 calcium binding protein A10)
- OGFR (opioid growth factor receptor)
- TAF1D (TATA-box binding protein associated factor, RNA polymerase I subunit D)
- DHRS3 (dehydrogenase/reductase 3)
- ZFR (zinc finger RNA binding protein)
- MYL12A (myosin light chain 12A)
- LUC7L3 (LUC7 like 3 pre-mRNA splicing factor)
- PTPN13 (protein tyrosine phosphatase non-receptor type 13)
- SLC38A1 (solute carrier family 38 member 1)
- RBBP6 (RB binding protein 6, ubiquitin ligase)
- HSPG2 (heparan sulfate proteoglycan 2)
- AHNAK (AHNAK nucleoprotein)
- ATP5F1E (ATP synthase F1 subunit epsilon)
- RPL8 (ribosomal protein L8)
- ALDH1A3 (aldehyde dehydrogenase 1 family member A3)
- RPL35A (ribosomal protein L35a)
- SYNJ2 (synaptojanin 2)
- RPS4X (ribosomal protein S4 X-linked)
- ARL6IP1 (ARL6 interacting reticulophagy regulator 1)
- S100A6 (S100 calcium binding protein A6)
- PRELID2 (PRELI domain containing 2)
- NDE1 (nudE neurodevelopment protein 1)
- BSG (basigin (Ok blood group))
- EEF1D (eukaryotic translation elongation factor 1 delta)
- FKBP10 (FKBP prolyl isomerase 10)
- GM2A (ganglioside GM2 activator)
- HMGB1 (high mobility group box 1)

Gene set: Valdecoxib_Hs 766T
Valdecoxib perturbation in Hs 766T cell line (Tahoe Therapeutics)
